# CPC016 A549 24H-triflupromazine hydrochloride-10.0

Organism: Homo sapiens
Source: Enrichr library LINCS L1000 Chem Pert
Set type: genes differentially expressed after treatment with a drug or compound
Resource: https://clue.io/

Up-regulated or higher (56):
- ABI2 (abl interactor 2)
- ADAM28 (ADAM metallopeptidase domain 28)
- ADAMTS7 (ADAM metallopeptidase with thrombospondin type 1 motif 7)
- AHI1 (Abelson helper integration site 1)
- APEH (acylaminoacyl-peptide hydrolase)
- ARID4B (AT-rich interaction domain 4B)
- ATP6V0A2 (ATPase H+ transporting V0 subunit a2)
- ATXN10 (ataxin 10)
- C6orf47 (chromosome 6 open reading frame 47)
- CA12 (carbonic anhydrase 12)
- CACNA1D (calcium voltage-gated channel subunit alpha1 D)
- CALD1 (caldesmon 1)
- CCL17 (C-C motif chemokine ligand 17)
- CCL2 (C-C motif chemokine ligand 2)
- CD4 (CD4 molecule)
- CHRDL1 (chordin like 1)
- CIZ1 (CDKN1A interacting zinc finger protein 1)
- CLCNKB (chloride voltage-gated channel Kb)
- CLTA (clathrin light chain A)
- CPD (carboxypeptidase D)
- DTL (denticleless E3 ubiquitin protein ligase adapter)
- ERG28 (ergosterol biosynthesis 28 homolog)
- FBXO24 (F-box protein 24)
- FRS2 (fibroblast growth factor receptor substrate 2)
- HNRNPA3 (heterogeneous nuclear ribonucleoprotein A3)
- HUS1 (HUS1 checkpoint clamp component)
- IFNA2 (interferon alpha 2)
- IFT81 (intraflagellar transport 81)
- IGF1R (insulin like growth factor 1 receptor)
- IL16 (interleukin 16)
- IREB2 (iron responsive element binding protein 2)
- IRF5 (interferon regulatory factor 5)
- ITIH3 (inter-alpha-trypsin inhibitor heavy chain 3)
- JUN (Jun proto-oncogene, AP-1 transcription factor subunit)
- KDM5B (lysine demethylase 5B)
- KRT4 (keratin 4)
- LAMB4 (laminin subunit beta 4)
- LIMCH1 (LIM and calponin homology domains 1)
- LRPAP1 (LDL receptor related protein associated protein 1)
- MSH6 (mutS homolog 6)
- NAXD (NAD(P)HX dehydratase)
- NOTCH1 (notch receptor 1)
- NRG1 (neuregulin 1)
- PGGT1B (protein geranylgeranyltransferase type I subunit beta)
- PLCE1 (phospholipase C epsilon 1)
- PLPBP (pyridoxal phosphate binding protein)
- PPFIBP2 (PPFIB scaffold protein 2)
- PRPF4 (pre-mRNA splicing tri-snRNP complex factor PRPF4)
- PTPN21 (protein tyrosine phosphatase non-receptor type 21)
- SLC26A1 (solute carrier family 26 member 1)
- SPRED2 (sprouty related EVH1 domain containing 2)
- TANC2 (tetratricopeptide repeat, ankyrin repeat and coiled-coil containing 2)
- TCEAL4 (transcription elongation factor A like 4)
- UBR7 (ubiquitin protein ligase E3 component n-recognin 7)
- WSB1 (WD repeat and SOCS box containing 1)
- XK (X-linked Kx blood group antigen, Kell and VPS13A binding protein)

Down-regulated or lower (42):
- ADCK2 (aarF domain containing kinase 2)
- AJAP1 (adherens junctions associated protein 1)
- ASAP3 (ArfGAP with SH3 domain, ankyrin repeat and PH domain 3)
- ASPH (aspartate beta-hydroxylase)
- ATP5MJ (ATP synthase membrane subunit j)
- AURKA (aurora kinase A)
- BLVRB (biliverdin reductase B)
- BRD4 (bromodomain containing 4)
- CACNA1I (calcium voltage-gated channel subunit alpha1 I)
- CCDC25 (coiled-coil domain containing 25)
- CD7 (CD7 molecule)
- CETN3 (centrin 3)
- CHD7 (chromodomain helicase DNA binding protein 7)
- CHRNG (cholinergic receptor nicotinic gamma subunit)
- CLTC (clathrin heavy chain)
- COL8A1 (collagen type VIII alpha 1 chain)
- DHRS2 (dehydrogenase/reductase 2)
- DKK3 (dickkopf Wnt signaling pathway inhibitor 3)
- EID1 (EP300 interacting inhibitor of differentiation 1)
- EIF4EBP1 (eukaryotic translation initiation factor 4E binding protein 1)
- ESRRA (estrogen related receptor alpha)
- ESS2 (ess-2 spliceosome associated protein)
- FZD7 (frizzled class receptor 7)
- GGA1 (golgi associated, gamma adaptin ear containing, ARF binding protein 1)
- GZMB (granzyme B)
- HHEX (hematopoietically expressed homeobox)
- IL27RA (interleukin 27 receptor subunit alpha)
- LRP10 (LDL receptor related protein 10)
- NALF2 (NALCN channel auxiliary factor 2)
- NOP14-AS1 (NOP14 antisense RNA 1)
- PHC1 (polyhomeotic homolog 1)
- PLXNA1 (plexin A1)
- PSMC6 (proteasome 26S subunit, ATPase 6)
- RGS5 (regulator of G protein signaling 5)
- RPL18 (ribosomal protein L18)
- SIKE1 (suppressor of IKBKE 1)
- TAFAZZIN (tafazzin, phospholipid-lysophospholipid transacylase)
- WNT7A (Wnt family member 7A)
- WSB2 (WD repeat and SOCS box containing 2)
- ZNF862 (zinc finger protein 862)
- ZSCAN18 (zinc finger and SCAN domain containing 18)
- ZSCAN2 (zinc finger and SCAN domain containing 2)
